# Penicillamine-852 mg/kg in Water-Rat-Liver-1d

Organism: Rattus norvegicus
Source: Enrichr library DrugMatrix
Set type: genes differentially expressed in rat or human cells and tissues after a compound
Resource: https://ntp.niehs.nih.gov/drugmatrix/

Up-regulated or higher (300):
Aadac, Acadm, Acox1, Acsm2, Adora3, Agxt2, Ahcy, Aif1, Akr7a3, Alad, Alas2, Alb, Alkbh3, Amacr, Ang, Ankrd46, Anxa1, Apcs, Apoa1, Apoa2, Apoa5, Araf, Asgr1, Atp5mf, Atp5pb,
Atp5po, Atp6v0b, Atp6v1f, Babam2, Banf1, Bcap31, Bcas2, Bola1, Bri3, Btf3, Bzw1, C13h1orf115, C1qa, C1qb, C1qbp, C1qc, C4bpb, C9, Ca3, Calm2, Ccl6, Cd63, Cdc42, Cdh17, Cdo1,
Cdv3l1, Cept1, Ces1c, Cfi, Churc1, Cisd1, Clec4f, Clns1a, Clta, Cltc, Cnn3, Cnppd1, Cox14, Cox7b, Cp, Cpq, Cpt1a, Cr1l, Crym, Cstb, Ctla2a, Ctss, Cul3, Cxcl1, Cyp2e1,
Cyp7a1, Dcxr, Ddc, Ddx42, Depp1, Dhtkd1, Dmac1, Dnajb9, Dram2, Dusp11, Ebpl, Eef1b2, Eif2s2, Eif3h, Eif4ebp1, Emc3, Enpp2, Ephx1, Erlin1, F5, Fabp7, Fads1, Farsb, Fcf1, Fech,
Fgb, Fh, Fkbp1a, Fmo5, Ftcd, Fth1, Gadd45a, Gadd45gip1, Gamt, Gars1, Gc, Gchfr, Gclm, Gdf15, Gjb1, Glod5, Glul, Glyatl2, Gne, Grhpr, Grpel1, Gsap, Gsta2, Gstm1, Gsta3, Gstp1,
Gtf2b, Gys2, H1f0, Hacl1, Hadh, Havcr1, Hbp1, Herpud1, Higd2a, Hnrnpm, Hp, Hrg, Hsbp1, Hsd17b2, HSD3B, Hsd3b7, Hspa8, Hspe1, Htra1, Iars1, Ibsp, Icam1, Idi1, Inmt, Itih3,
Itih4, Jade1, Jtb, Pnp, Klkb1, Lamp1, Lgals8, LOC690257, Lrp11, Lrpprc, Luc7l2, Lyplal1, Mat2b, Mbl1, Mpst, Mrfap1, Mrpl16, Mrpl17, Mrpl18, Mrpl41, Mrpl43, Mrps25, Mrps33, Mrps5, Msrb1,
Mtarc2, Nae1, Naxd, Ndfip1, Ndufb10, Nlgn2, Nlrp6, Nme2, Npc2, Npm1, Nptxr, Nr0b2, Nupr1, Ostf1, Pabir1, Pacc1, Pbld1, Pccb, Pck1, Pdcd6, Pfdn5, Pgam1, Pgcka1, Pgrmc1, Phb2,
Pigr, Plac8, Pnrc2, Pole4, Polr2g, Pon2, Popdc2, Prdx1, Prdx2, Prph, Psat1, Psma6, Psmb10, Psmb7, Psmc1, Psmd6, Psme1, Pyroxd2, Ran, Rbbp7, Rbp1, RGD1564906, RGD1565889, Rheb, Rida,
Rnase4, Rnd2, Rnf128, Rnf7, Rnls, Rpl23, Rpl32, Rpl35a, Rpl39, Rpl6, Rps10, Rps19, Rps20, Rps3a, Rps6, Rps8, Rraga, S100a9, Scn4a, Scp2, Selenow, Sephs2, Serpina10, Serpina3c, Serpind1,
Sert1, Shmt2, Skap2, Slc10a1, Slc22a7, Slc2a2, Slc38a3, Slc6a13, Slco2b1, Smad5, Snrpel1, Snx2, Sod1, Spp2, Stat3, Stradb, SULT1C1, Sult2a1, Tacr1, Tarbp2, Tcp1, Tfam, Tgoln2, Timm10, Timm23,
Tm4sf4, Tmem14c, Tmem205, Tmem256, Tor1aip1, Tpp1, Tpt1, Tspan12, Txn1, Tyrobp, Ufsp2, Ugdh, Ugp2, Ugt2b15, Ung, Urah, Vdac2, Vegfa, Vps29, Vtn, Xylb, Ywhah, Zeb1, Zfand6

Down-regulated or lower (300):
Agpat2, Creld2, Ndufa3, Tnfsf12, Sdf2l1, Atp5mc2, Baat, Ttn, Abhd8, Dpyd, Cope, Aox1, Dgat2, Helz2, Manf, Dynlt3, Cdc50a, Pmvk, Proc, Otc, Prelid1, Tsku, Serping1, C18h18orf32, Apoc1,
Rps17, Mxd4, Ccdc126, Gck, Acadl, P4hb, Map2k5, Tmem176a, Chka, Rarres2, Lman1, Fasn, Rbm8a, Lcat, Tmed9, Fabp1, Ldha, Mvd, Pmpca, Ndufs7, Adh1c, Azgp1, Acy1, Uqcc2, Psmb3,
Cyp4f6, Eif5b-ps1, Ddx1, Acsl3, Comt, Cyp2f4, Tfrc, Uso1, Enpp3, Nfib, Taldo1, Dnpep, Bsg, Slc38a2, Ssr2, Myo1b, Hspa5, Clpx, Sult1e1, Cyp2a2, Lhpp, Pklr, Pxmp2, LOC302085, Tm9sf2,
Dnase1l3, Atp5mc3, Abcb11, Acaa2, Tollip, Emc6, Slc25a25, Gnmt, Mrpl32, Cyp1a2, Nit2, Dnajc3, Dnaaf9, Bmal1, Lypla1, Eif5, Stac3, Cideb, Mgst1, Vkorc1, Cmpk1, Nudt4, Furin, Mrps35, Irak1,
Pnrc1, Copb2, Cpb2, Cyp3a23-3a1, Adra2b, RGD1565157, Pkdcc, Cbs, Gda, Swi5, Cyp51, Ttc13, Upb1, Slc19a2, Dpagt1, Emc10, Creg1, Samm50, Retsat, Srsf5, Phlda3, Atp5f1d, Pdia3, Psma1, Pecr,
Smim14, Trappc1, Mpnd, Pah, G0s2, Bach1, Csrp1, Cebpa, Nsdhl, Isca1, Cth, Hal, Os9, Serpina3n, Dusp2, Gbe1, Acat1, Copz1, Eif4a1, Lrp1, Dmgdh, Rbks, Kcna2, Tln2, Ppp1r3c,
Arf5, Fads2, Fahd2a, Pfkfb1, Rps15, Coa5, Fkbp11, Dpys, Rab11a, Slc66a2, Acta2, Serp1, Mst1, Acsl1, Pgap6, Ccdc47, Rcl1, Peli1, Uox, Isca2, Parp16, Sdhb, Cyp2c6, Mtarc1, Abcc6,
Abi1, Gstt3, Isyna1, Adtrp, Cmtr1, Fbxw5, Slc27a2, Haao, Sdc2, Myh9, Cyb5a, Diaph1, Tmed7, Tmed10, F10, Plbd2, Canx, Papss2, Tubb4b, Cdkn1a, Wbp2, Adi1, Sccpdh, RT1-Da, Cuta,
Zfp36l1, Prdx4, Dus1l, Pttg1ip, Cd302, Acads, Arhgef19, Pitpnb, Tat, Dusp3, Hmga2, Serpina3m, Akr1d1, RGD1309362, Mif, Cycs, LOC685548, Rpl10, Gckr, Hao2, Inhbe, Sumo3, Akr1a1, Etfb, Pex13,
Hspb3, Tst, Sar1b, G6pc1, Stard10, Ssr3, Khk, Hsd17b10, Cyp2c22, Prodh2, Zfp354a, Ankrd13c, Slc25a30, Katnbl1, Vamp4, Nrep, Serpini2, Ldhd, Acly, Cavin3, Prodh1, Osgin1, Acss2, Sdf4, Pts,
Pdia4, Msmo1, Mvk, Rnf8, Pgk1, Rpl10a, Napa, Ldhal1, Timm8a1, Snx3, Nit1, Decr1, Tmem53, Gk, Znrf1, Trap1, Ghdc, Selenop, Apoe, Tspan31, Ehhadh, Pxmp4, Tagln2, Avpr1a, C3,
Acp2, Atp5f1c, Sypl1, Ppa1, Alcam, Ndufa5, Sparc, RGD1561181, Asic3, Hmgn1, Perp, Slc34a2, Acox2, Reln, Tmem254, Gnb1, Rrp7a, Cox5a, Rnf10, Pon1, Sigmar1, Insig2, Rnaset2, Srd5a1, CES5
